Organism: Homo sapiens
Source: Enrichr library LINCS L1000 Chem Pert
Set type: genes differentially expressed after treatment with a drug or compound
Resource: https://clue.io/

Up-regulated or higher (101):
S100P, CFD, VNN1, SLC30A1, CAMLG, LXN, FOSB, RPL28, ACKR3, ITGAV, CNPPD1, DIAPH2, FOXO4, CYTH1, HSD17B11, SOX4, LTA4H, RNF144A, H2BC5, SEMA4C, LAMA3, ANXA4, PTK2B, DUSP22, SOD2,
FAXDC2, CTDSP2, IFITM1, LTBP1, SULT1A1, EPHB2, H2AC25, IL6ST, MKRN1, EIF1AY, AHNAK2, FOXN3, EIF3F, LMBRD1, GBP2, KDM5D, RNASET2, ABCG1, EIF3E, RETREG2, TPP1, RASGRP1, MOAP1, RB1CC1, WDTC1,
F2RL1, FYN, SMAP1, GRN, TSC22D3, SNHG32, RAMP1, NPC1, MXI1, PLEKHA5, CRISP3, EGFR, ABCA1, LETMD1, YPEL5, EIF3G, PAEP, MEIS1, BTG1, IGBP1, SQSTM1, ACTG2, HLA-E, PKP2, SDCBP,
HBP1, DNAJB2, STK38L, TFPI, ABHD4, SERINC1, MTCH1, ZNF277, COL3A1, TNFSF10, SST, ICAM2, IFI6, DUSP4, SERPINB9, ANGPTL2, EIF4B, TCFL5, DDX3Y, FNBP1, CCN2, RIOK3, ST6GALNAC2, NBR1, NOTCH2NLA,
IGF1R

Down-regulated or lower (110):
- MCM3 (minichromosome maintenance complex component 3)
- BIRC5 (baculoviral IAP repeat containing 5)
- RRM2 (ribonucleotide reductase regulatory subunit M2)
- TK1 (thymidine kinase 1)
- TUBB3 (tubulin beta 3 class III)
- MCM4 (minichromosome maintenance complex component 4)
- TAGLN2 (transgelin 2)
- MCM5 (minichromosome maintenance complex component 5)
- TMPO (thymopoietin)
- TIMELESS (timeless circadian regulator)
- NCAPH (non-SMC condensin I complex subunit H)
- ATAD2 (ATPase family AAA domain containing 2)
- RBX1 (ring-box 1)
- H4C3 (H4 clustered histone 3)
- ACSL1 (acyl-CoA synthetase long chain family member 1)
- HACD3 (3-hydroxyacyl-CoA dehydratase 3)
- PCNA (proliferating cell nuclear antigen)
- MCM6 (minichromosome maintenance complex component 6)
- LSM5 (LSM5 homolog, U6 small nuclear RNA and mRNA degradation associated)
- ASF1B (anti-silencing function 1B histone chaperone)
- UBE2S (ubiquitin conjugating enzyme E2 S)
- RFC3 (replication factor C subunit 3)
- TUBG1 (tubulin gamma 1)
- MYCBP (MYC binding protein)
- RANBP1 (RAN binding protein 1)
- SMC2 (structural maintenance of chromosomes 2)
- HNRNPAB (heterogeneous nuclear ribonucleoprotein A/B)
- SMC1A (structural maintenance of chromosomes 1A)
- RUVBL1 (RuvB like AAA ATPase 1)
- MCM2 (minichromosome maintenance complex component 2)
- ILF2 (interleukin enhancer binding factor 2)
- ASNS (asparagine synthetase (glutamine-hydrolyzing))
- TUBB4B (tubulin beta 4B class IVb)
- HSPH1 (heat shock protein family H (Hsp110) member 1)
- NME1 (NME/NM23 nucleoside diphosphate kinase 1)
- CDK2 (cyclin dependent kinase 2)
- MELK (maternal embryonic leucine zipper kinase)
- DNAJC9 (DnaJ heat shock protein family (Hsp40) member C9)
- UAP1 (UDP-N-acetylglucosamine pyrophosphorylase 1)
- CDC25A (cell division cycle 25A)
- FASN (fatty acid synthase)
- TSPAN13 (tetraspanin 13)
- NCAPG2 (non-SMC condensin II complex subunit G2)
- HLA-DQA1 (major histocompatibility complex, class II, DQ alpha 1)
- SCD (stearoyl-CoA desaturase)
- GATA3 (GATA binding protein 3)
- CDC7 (cell division cycle 7)
- RFC5 (replication factor C subunit 5)
- SQLE (squalene epoxidase)
- MCM7 (minichromosome maintenance complex component 7)
- ENO1 (enolase 1)
- TYMS (thymidylate synthetase)
- PCLAF (PCNA clamp associated factor)
- DHCR7 (7-dehydrocholesterol reductase)
- MCM10 (minichromosome maintenance 10 replication initiation factor)
- HLA-DQB1 (major histocompatibility complex, class II, DQ beta 1)
- H2AX (H2A.X variant histone)
- CKS1B (CDC28 protein kinase regulatory subunit 1B)
- MLEC (malectin)
- ICMT (isoprenylcysteine carboxyl methyltransferase)
- ETV5 (ETS variant transcription factor 5)
- LIG1 (DNA ligase 1)
- SRM (spermidine synthase)
- STMN1 (stathmin 1)
- GINS1 (GINS complex subunit 1)
- LRIG1 (leucine rich repeats and immunoglobulin like domains 1)
- MSMO1 (methylsterol monooxygenase 1)
- TIMM8B (translocase of inner mitochondrial membrane 8 homolog B)
- IGL (immunoglobulin lambda locus)
- CCNA2 (cyclin A2)
- TNC (tenascin C)
- CENPU (centromere protein U)
- LMNA (lamin A/C)
- DHCR24 (24-dehydrocholesterol reductase)
- FOXM1 (forkhead box M1)
- POLD1 (DNA polymerase delta 1, catalytic subunit)
- LMNB2 (lamin B2)
- POLE2 (DNA polymerase epsilon 2, accessory subunit)
- CKS2 (CDC28 protein kinase regulatory subunit 2)
- TACC3 (transforming acidic coiled-coil containing protein 3)
- PARP2 (poly(ADP-ribose) polymerase 2)
- DDIT4 (DNA damage inducible transcript 4)
- KRT14 (keratin 14)
- HMGCS1 (3-hydroxy-3-methylglutaryl-CoA synthase 1)
- ZWINT (ZW10 interacting kinetochore protein)
- AURKA (aurora kinase A)
- KIF20A (kinesin family member 20A)
- DTL (denticleless E3 ubiquitin protein ligase adapter)
- EIF4G1 (eukaryotic translation initiation factor 4 gamma 1)
- CDC45 (cell division cycle 45)
- CDC6 (cell division cycle 6)
- SUV39H1 (SUV39H1 histone lysine methyltransferase)
- CYCS (cytochrome c, somatic)
- POLA2 (DNA polymerase alpha 2, accessory subunit)
- SKP2 (S-phase kinase associated protein 2)
- USP13 (ubiquitin specific peptidase 13)
- IDI1 (isopentenyl-diphosphate delta isomerase 1)
- FEN1 (flap structure-specific endonuclease 1)
- DHFR (dihydrofolate reductase)
- PLK1 (polo like kinase 1)
- TRIP13 (thyroid hormone receptor interactor 13)
- IARS1 (isoleucyl-tRNA synthetase 1)
- KPNA2 (karyopherin subunit alpha 2)
- MYBL2 (MYB proto-oncogene like 2)
- GINS2 (GINS complex subunit 2)
- INSIG1 (insulin induced gene 1)
- PHGDH (phosphoglycerate dehydrogenase)
- ESPL1 (extra spindle pole bodies like 1, separase)
- LSM4 (LSM4 homolog, U6 small nuclear RNA and mRNA degradation associated)
- CTPS1 (CTP synthase 1)

Gene set: LJP006 HME1 24H-GSK-2126458-0.12
